OTC
Homo sapiens, Harmonizome dataset LINCS L1000 CMAP CRISPR Knockout Consensus Signatures

ornithine carbamoyltransferase. This nuclear gene encodes a mitochondrial matrix enzyme. Missense, nonsense, and frameshift mutations in this enzyme lead to ornithine transcarbamylase deficiency, which causes hyperammonemia. Since the gene for this enzyme maps close to that for Duchenne muscular dystrophy, it may play a role in that disease also. [provided by RefSeq, Jul 2008] (NCBI Entrez Gene Database, 5009)

Link: https://ncbi.nlm.nih.gov/gene/5009
Set type: gene perturbation
Association: gene-gene associations by differential expression of gene A following perturbation of gene B
Measurement: gene expression by L1000 assay

Increased expression (250):
FIS1, NVL, TFPI2, TGM2, DEFB1, TXNDC9, CD9, XPO7, S100A2, DEGS1, CRYBG1, CYB5A, CHI3L1, TACSTD2, RPS4Y1, GAL, NPY, LTB, ADIRF, CDH1, ACP3, S100A8, TBX2, LAMP3, GSPT2,
BIRC3, JCHAIN, MME, CTNNAL1, C14orf132, GPX1, RNF167, MMP12, CD200, AQP9, CNPY3, CST6, FLRT3, SIRT3, S100A7, SMCO4, ENPP2, BPHL, CD79A, GEM, YBX3, GZMK, RETREG1, RAB13, G0S2,
NPEPL1, BCL11A, CNIH4, CENPE, CYP4B1, BTG3, NETO2, ODC1, GALNT14, CST7, FRS2, KDM5D, GULP1, SLC5A6, CD27, GNAS, SERPINB9, MAL, EEF1A2, CSTA, SERPINB6, LEFTY1, FBXO28, PI3, UCHL1,
EIF1AY, AHCY, DIPK1A, BID, HLA-DQA1, ADAMTS1, BLNK, HLA-DQB2, KLK3, IL7R, LDB2, R3HDM4, HOMER2, LORICRIN, SCNN1A, TARBP1, MSLN, NNMT, PALLD, TRIP6, THAP11, RNF5, GP1BB, KCNJ15, TUBB2A,
TTC39A, SPOCK1, S100A9, CETN2, HSPH1, TJP2, GPRC5A, RPP40, PPP1R1A, ASS1, SSR4, PLK1, HCK, SOX11, PPP1R3C, PAPSS2, C19orf53, MRPL33, KRT6A, TAF10, ALDH5A1, KLK2, LIPT1, WFDC2, PLN,
DSG1, COQ8A, FXYD2, KRT1, CRYM, LAMB3, AREG, CD81, SFTPD, LDOC1, P3H2, BBOX1, ECI2, TLCD3A, RHCG, PDZK1IP1, FASN, ZNF22, KCNN2, CCL22, COCH, EXOSC5, ENSA, PBX3, NSDHL,
MSMO1, ALOX5AP, CCL19, HOXB13, RAB38, NXN, PGD, MMP9, GPC4, EGR1, TSC22D1, RFC5, CCR7, SLURP1, TACC2, NOTCH3, TPM2, FAM13A, SFTPC, NOC3L, NKG7, RPS9, ZNF239, EMP2, TUBA1A,
LILRA4, PLEKHA5, FOXG1, CHKB, SPON1, PSAP, CAPG, FKBP11, SORD, QPCT, NCAPD3, SRC, DDR2, GPR183, HLA-DPA1, ZNF185, ESD, PAGE4, PPDPF, WDR26, DEPP1, GAB2, NMRK2, DNAJB9, PACSIN2,
VAMP8, MYCL, IRF8, EFEMP1, CHMP4A, DEFB4A, RAB25, NME4, ADRA2A, PCDH1, CLDN10, HSPA1A, C1orf54, TRIOBP, LST1, CACNA1A, MZB1, OLFM4, BCAS2, EMD, CLNS1A, CD1A, EEF1D, NDUFA9, GRB14,
CS, NPR1, SEPHS1, ABCC4, ATP6V0D1, EGR3, JADE3, PLA1A, POLE2, SEMA4C, CD8A, CIRBP, RNF41, RPL10, ID4, SKIC8, ZHX2, TCL1A, TNC, RABEPK, PCCB, RPL14, VWA5A, SH3BGRL3, POLR2L

Decreased expression (249):
MAGEA3, HS2ST1, PEG3, DLK1, DHRS2, IFI6, ALDH1A1, COL15A1, ARID4A, CASP10, IQGAP2, DMD, STK10, ISG15, HSD17B2, MAGEA12, GOLGA8A, AKR1C3, OAS2, IARS2, IFI44, ZNF91, OAS3, IGF2BP3, HMGCS2,
MFAP5, PRAME, IFI44L, CADM1, CD163, HEPH, KRT19, FST, SULT1A1, TENT5A, RHOBTB3, SYNC, IFIT1, COL1A2, ENC1, ITPRID2, VPS37B, VNN1, PIP5K1B, DKK1, SNAI2, GLS, ACSL4, NEAT1, SERPINE2,
FABP4, TDO2, APOB, PROM1, CD164, BTBD3, SCG5, PLXNC1, HERC6, PHACTR2, PDGFD, CASP8, COL3A1, SULT1A2, OAS1, FBN1, RSAD2, NRCAM, WSB1, ITM2A, POSTN, GOLGA8H, F3, ID2, IFI27,
CLEC2B, TPBG, ING2, CSRP3, NBPF10, RTN2, S100A4, MAN1A1, ANKRD27, UGT2B28, KANK1, APOA1, TGOLN2, SKAP2, PCSK5, AMIGO2, FBLN5, CFH, FGFR3, GCH1, CCL8, NCALD, ARHGEF3, AHNAK, ABHD3,
SOX9, ENPP1, VSIG4, GALNT10, ABCC1, PIP, LAMP5, ZMIZ1, MAF, AFP, FAM13B, BRD2, SLC39A14, GPC3, SLC2A10, ST6GALNAC5, S100P, LMO2, SCRG1, MARCKS, KRT23, SERPINA5, LYZ, ARHGAP5, GAD1,
HSPA9, REV3L, SPRY1, IGFBP1, SGCE, GUSBP3, TNNT1, TM4SF20, LGALS3BP, QPRT, FCGBP, TTLL7, RB1, NUPR1, GGT1, SMARCA2, PARP12, VPS13A, LASP1, F2RL1, ITIH2, CEACAM1, ROBO1, NECTIN3, CYBA,
MX2, BST2, IFITM1, XAF1, AK4, PLK2, NAA40, RTN3, ACKR3, AHR, SIK1, GUCY2C, HERC5, IFI35, RELN, MFHAS1, TM4SF1, DENND4C, EPYC, DDX60, ABLIM1, GPX2, TPD52, CHST2, ANPEP,
OSBPL10, CDK5R1, PKP2, CDK5RAP3, DDX3X, GIMAP6, ZNF665, KLF9, PHLDA1, CPS1, MBD2, KLF5, NR2F1, DIO2, CPB1, MX1, ITGA6, ABHD4, SLC26A2, FUT8, SLC20A1, OLFML2A, TAGLN, MTTP, GSTA1,
LGALS1, NT5E, ARHGEF40, PCK2, FBXO11, CASP2, IFIT3, UGT2A3, MTCL1, ABAT, ASPH, TRIM14, ADCY7, TFF3, OSMR, NOTCH2NLA, PTPRN2, PDPK1, TGFB1, RAB14, ABCD3, CNR1, ETV5, WT1, DPYD,
OXTR, TRANK1, IGF1, ZWINT, UAP1L1, XIC, AZGP1, TXNIP, NCOA2, HOMER1, KCTD5, NACC2, AGAP1, SUPV3L1, SFRP4, RNF128, FMO1, LARS1, SPTBN1, SPATA20, ITPR3, PLIN2, ATP2B1, ZKSCAN1
